Organism: Homo sapiens
Source: Enrichr library LINCS L1000 Chem Pert Consensus Sigs
Set type: genes differentially expressed after treatment with a drug or compound
Resource: https://maayanlab.cloud/sigcom-lincs/#/Download

Up-regulated or higher (247):
EMP3, SCEL, WIPI1, PLIN2, SC5D, SFRP1, CLCA2, PAX5, DLGAP5, DUSP6, HSD17B7, RRAGC, ADIPOQ, CD79A, ACO1, KCNJ15, MSMO1, DBI, HDGF, GNG11, NUSAP1, ACAT2, RAB13, SERPINB2, MMP7,
JCHAIN, ABHD6, DUSP4, MYC, ARMCX1, CDC25B, NT5E, TFPI, TMEM158, CA12, ASPH, SLC43A3, CCNG2, TACC2, GPNMB, EREG, PGD, MVD, MMP9, FDFT1, CALR, TMX4, MGLL, SLC5A6, HMOX1,
NRIP1, RGS17, ERG28, AQP9, IRS2, CEACAM6, EBP, JUND, FIS1, CES1, SLC3A1, PGGHG, CYP1B1, NDC80, TRIM2, TFPI2, INSIG1, HMGB2, POU2AF1, GSPT2, AZGP1, ALDOC, AREG, HOMER3, DUSP5,
CTSK, IDH1, IPO13, TIMP4, ACSL1, PLK1, CHRDL1, AQP3, NEK2, LCN2, MS4A3, LSS, PANK3, AKR1C2, GRINA, SVIL, GEM, ZBTB16, CCL19, MLPH, ABCC3, FADS1, PIP, CD9, OLFM4,
TBC1D9, PLAAT3, TCN1, SQSTM1, CEACAM5, UBE2C, PTGES, KLHL24, PLCB1, BHLHE40, LGALS3, G0S2, KLK5, PC, MS4A1, CYP51A1, LDLR, LDOC1, IGFBP4, TFF1, AHNAK2, TMT1A, GNE, GNPDA1, KRT15,
SPON2, SOX9, IL1RN, KRT14, EPS8, AKR1C3, MMP1, WBP2, SCD, DCLK1, GPSM2, TMEM135, THBS4, ACSL3, APOD, KIF20A, ELOVL6, ZBTB18, HMGA1, HMGB3, RIN2, EMP1, ALDH3A1, STAT6, PLIN1,
MAGED1, APOBEC3B, NPY, NSDHL, TIMP1, ADH1B, PNPLA3, LDHB, SDCBP, CD163, NPC2, LGALS2, GLUL, ECT2, MAFB, STEAP1, FDPS, SQLE, TPSAB1, RBM47, IDI1, FADS2, RNF128, AVL9, PIK3IP1,
RARRES1, FGFBP1, CXCL5, LIPG, WASL, CDC20, TNFAIP8, SMAGP, GLRX, S100A12, LTF, CRYBG1, MMD, NQO1, S100A14, PHYH, SLC2A6, AACS, DHCR7, IGFBP6, ZFP36L2, GPX3, CCN3, NRP1, ADORA2B,
PCYT2, IRS1, TMEM97, NFIB, DPM3, LRIG1, KLK11, GABRP, SPRY2, ARID1A, HMGCS1, CHI3L1, LMO3, AMDHD2, HOXC6, HMGCR, VTCN1, SCGB2A2, TSC22D3, FASN, NAMPT, SLC25A1, ADCY1, SH3BGRL, SLC12A2,
RAP2A, TUBA1A, SREBF1, SLC16A6, JADE2, VAT1, PPARG, TOP2A, CYB5A, BTG1, SREBF2, RDH11, LPIN1, TKT, CST1, TM7SF2, SLC11A2, DHCR24, CCNB2, IER3, SLCO4A1, SLC1A1

Down-regulated or lower (249):
ABCC5 ABCG2 ABLIM1 ACKR3 ACOT7 ACTA2 ACTB ACTC1 ADAM12 ADAM19 ADAM28 ADARB1 ADCY7 ADGRG6 ALDH1A2 ANOS1 ASNS ATF3 ATP10A BAMBI BCAT1 BEX3 BGN BLMH BMP6
BST2 BTBD3 BTG3 CA2 CADM1 CBS CD93 CDH11 CDH2 CHAC1 CIRBP CKB CLU CNN2 COG7 COL11A1 COL18A1 COL1A1 COL1A2 COL2A1 COL3A1 COL4A1 COL5A1 COL5A2 CPE
CSRP2 CXADR DACT1 DDB2 DDX3Y DENND5A DHRS2 DLK1 DMD DNAJA3 DONSON DPYSL3 DUSP1 EDF1 EDN1 EFHD1 EGLN3 EIF1AY EMX2 EPCAM FBLN5 FGFR2 FGFR3 FKBP1B FLNA
FOLR1 FSTL1 GADD45B GBP1 GCH1 GJA1 GLIPR1 GLS GLT8D2 GMPR GNAI2 GNPTAB GPC3 GPC4 GPM6B GSTM3 HACD2 HACD3 HAPLN1 HBB HEG1 HEPH HERC5 HLTF HSPA8
HSPB1 HSPD1 ID1 ID2 ID3 IDH3A IDO1 IFI27 IFI44 IFI44L IFI6 IGFBP3 INPP5F IRF1 ISG15 ITGAV KDM5D KIF2C KIF5C LAMP3 LAPTM4B LBH LEF1 LMCD1 LMO4
LOX LOXL2 LYPD1 MAN2A1 MAP1LC3B MATN2 MECOM MFAP2 MFAP3L MICAL2 MMP12 MN1 MPPED2 MRC2 MSX1 MXRA5 MYCBP MYH10 MYL9 MYRF NDNF NDUFB5 NEDD9 NEFH NID1
NOLC1 NPR3 NPTX2 NQO2 NUAK1 NXN ODC1 OLR1 OXTR P3H2 P4HA1 PAICS PALLD PAPSS2 PCSK1N PCYOX1L PDGFC PEG3 PIP5K1B PLOD1 PLOD2 PLS3 PMAIP1 PODXL POGLUT2
PPID PRDX4 PRKD3 PRPH PRPS2 PRR5L PSAT1 PTGER4 PTTG1IP PXMP2 RAP1B RBP1 RCAN1 RCN1 RCN2 RGS10 RGS4 RHOB RNF11 RNF114 RPN2 RPS4Y1 RSAD2 SCGB2A1 SDC2
SELE SEMA3B SERPINE1 SERPINE2 SERPINH1 SIK1 SKP1 SLC16A1 SLC2A1 SLC39A14 SPINK2 SST STOM SYNPO TAF11 TAGLN TAL1 TCTA TCTN1 TEK TENM3 TENT5A TGFB2 THBS1 TMEM14A
TMEM268 TMEM47 TMSB15A TNFSF4 TOX TPM1 TPM2 TRAM2 TRIM36 TSPAN13 TSPAN7 TUBB2B TUFT1 TWIST1 UBE2N VTN VWF WDR1 WDR41 WFDC1 WT1 YWHAB ZMAT3 ZNF177

Gene set: Crizotinib
